BRD-K87904882_chelerythrine chloride_HCC515_24_h_10_um
Homo sapiens, Harmonizome dataset LINCS L1000 CMAP Signatures of Differentially Expressed Genes for Small Molecules

Set type: small molecule perturbation
Association: gene-small molecule associations by differential expression of gene following small molecule perturbation
Measurement: gene expression by L1000 assay

Increased expression (72):
- 1060P11.3
- ALDH2 (aldehyde dehydrogenase 2 family member)
- ANO10 (anoctamin 10)
- ANXA5 (annexin A5)
- ARHGEF2 (Rho/Rac guanine nucleotide exchange factor 2)
- ASNS (asparagine synthetase (glutamine-hydrolyzing))
- BEX3 (brain expressed X-linked 3)
- CARS1 (cysteinyl-tRNA synthetase 1)
- CCN1 (cellular communication network factor 1)
- CCND1 (cyclin D1)
- CDC42EP3 (CDC42 effector protein 3)
- CDKN1C (cyclin dependent kinase inhibitor 1C)
- CFD (complement factor D)
- CPT1A (carnitine palmitoyltransferase 1A)
- CRISP3 (cysteine rich secretory protein 3)
- CST1 (cystatin SN)
- CTSD (cathepsin D)
- CTSL (cathepsin L)
- DDC (dopa decarboxylase)
- DEPTOR (DEP domain containing MTOR interacting protein)
- EEF1A2 (eukaryotic translation elongation factor 1 alpha 2)
- EVI2A (ecotropic viral integration site 2A)
- F2RL1 (F2R like trypsin receptor 1)
- FOSL1 (FOS like 1, AP-1 transcription factor subunit)
- FSCN1 (fascin actin-bundling protein 1)
- FTH1 (ferritin heavy chain 1)
- GADD45A (growth arrest and DNA damage inducible alpha)
- GAS6 (growth arrest specific 6)
- GNAS (GNAS complex locus)
- GOLM1 (golgi membrane protein 1)
- HSPA1A (heat shock protein family A (Hsp70) member 1A)
- HSPA6 (heat shock protein family A (Hsp70) member 6)
- HTATIP2 (HIV-1 Tat interactive protein 2)
- IDS (iduronate 2-sulfatase)
- IQGAP1 (IQ motif containing GTPase activating protein 1)
- ISCU (iron-sulfur cluster assembly enzyme)
- ITPR2 (inositol 1,4,5-trisphosphate receptor type 2)
- LAMP2 (lysosome associated membrane protein 2)
- LMO3 (LIM domain only 3)
- LY75 (lymphocyte antigen 75)
- MAP1B (microtubule associated protein 1B)
- MARCKS (myristoylated alanine rich protein kinase C substrate)
- MTHFD2 (methylenetetrahydrofolate dehydrogenase (NADP+ dependent) 2, methenyltetrahydrofolate cyclohydrolase)
- NQO1 (NAD(P)H quinone dehydrogenase 1)
- OAT (ornithine aminotransferase)
- PERP (p53 apoptosis effector related to PMP22)
- PHLDA1 (pleckstrin homology like domain family A member 1)
- PHLDA2 (pleckstrin homology like domain family A member 2)
- PHYH (phytanoyl-CoA 2-hydroxylase)
- PLAAT3 (phospholipase A and acyltransferase 3)
- PLAU (plasminogen activator, urokinase)
- PLXNC1 (plexin C1)
- PYCR1 (pyrroline-5-carboxylate reductase 1)
- RGS5 (regulator of G protein signaling 5)
- SCG2 (secretogranin II)
- SFN (stratifin)
- SGCB (sarcoglycan beta)
- SLC7A11 (solute carrier family 7 member 11)
- SNAI2 (snail family transcriptional repressor 2)
- SQSTM1 (sequestosome 1)
- SRRM2 (serine/arginine repetitive matrix 2)
- STC2 (stanniocalcin 2)
- TCEAL4 (transcription elongation factor A like 4)
- TFF3 (trefoil factor 3)
- TPP1 (tripeptidyl peptidase 1)
- UBE2E3 (ubiquitin conjugating enzyme E2 E3)
- VAT1 (vesicle amine transport 1)
- WARS1 (tryptophanyl-tRNA synthetase 1)
- WIPI1 (WD repeat domain, phosphoinositide interacting 1)
- XPO7 (exportin 7)
- YARS1 (tyrosyl-tRNA synthetase 1)
- ZEB1 (zinc finger E-box binding homeobox 1)

Decreased expression (51):
MSMB, GLUL, HELLS, CCND3, SLC39A6, CD9, MAP4K4, HBB, TPSB2, PPIC, CD24, BIRC5, SERPINA3, FABP7, MCAM, PDLIM1, LGALS3BP, GPD1L, NDRG2, TNC, TPSAB1, CLU, GINS1, TNFSF10, ADIRF,
FASN, KRT19, CLPTM1, SKP2, IGLL1, PCNA, NR2F2, NFKBIA, SERPINA1, EZH2, CDC42, MMP7, ATP1B1, VGLL4, IGFBP7, NREP, SCGB1A1, NR1H2, TOP2A, GAS1, SPARC, IGFBP2, CCL2, KANK1, HSPA8,
CD58
